Organism: Homo sapiens
Source: Harmonizome dataset Tahoe Therapeutics Tahoe 100M Perturbation Atlas
Set type: drug perturbation
Association: gene-drug perturbation associations by differential expression of gene following drug perturbation
Measurement: gene expression by RNA-seq

Increased expression (100):
- MDM2 (MDM2 proto-oncogene)
- MYCN (MYCN proto-oncogene, bHLH transcription factor)
- PCLO (piccolo presynaptic cytomatrix protein)
- MED13 (mediator complex subunit 13)
- STAT1 (signal transducer and activator of transcription 1)
- CHD9 (chromodomain helicase DNA binding protein 9)
- ASH1L (ASH1 like histone lysine methyltransferase)
- KDM4C (lysine demethylase 4C)
- PPM1D (protein phosphatase, Mg2+/Mn2+ dependent 1D)
- DIP2C (DIP2 acetate--CoA ligase C (putative))
- AKAP9 (A-kinase anchoring protein 9)
- ZC3H11A (zinc finger CCCH-type containing 11A)
- HIVEP2 (HIVEP zinc finger 2)
- CRIM1 (cysteine rich transmembrane BMP regulator 1)
- PDE10A (phosphodiesterase 10A)
- SLC16A3 (solute carrier family 16 member 3)
- ANGPTL4 (angiopoietin like 4)
- LPIN1 (lipin 1)
- GBE1 (1,4-alpha-glucan branching enzyme 1)
- DDAH1 (dimethylarginine dimethylaminohydrolase 1)
- ASCC3 (activating signal cointegrator 1 complex subunit 3)
- ARHGAP5 (Rho GTPase activating protein 5)
- EIF2AK2 (eukaryotic translation initiation factor 2 alpha kinase 2)
- ADAR (adenosine deaminase RNA specific)
- RFX3 (regulatory factor X3)
- SKIL (SKI like proto-oncogene)
- H1-0 (H1.0 linker histone)
- ABCA10 (ATP binding cassette subfamily A member 10)
- ABL2 (ABL proto-oncogene 2, non-receptor tyrosine kinase)
- TBL1XR1 (TBL1X/Y related 1)
- MED13L (mediator complex subunit 13L)
- ZNF292 (zinc finger protein 292)
- RAD51B (RAD51 paralog B)
- SAMD5 (sterile alpha motif domain containing 5)
- ARHGEF12 (Rho guanine nucleotide exchange factor 12)
- RB1CC1 (RB1 inducible coiled-coil 1)
- ATP1B1 (ATPase Na+/K+ transporting subunit beta 1)
- ENAH (ENAH actin regulator)
- CREBBP (CREB binding lysine acetyltransferase)
- CADM1 (cell adhesion molecule 1)
- TNRC6A (trinucleotide repeat containing adaptor 6A)
- NPAS2 (neuronal PAS domain protein 2)
- MX2 (MX dynamin like GTPase 2)
- DDIT4 (DNA damage inducible transcript 4)
- DSCAM (DS cell adhesion molecule)
- SQSTM1 (sequestosome 1)
- ARRDC3 (arrestin domain containing 3)
- EGFR (epidermal growth factor receptor)
- HNRNPC (heterogeneous nuclear ribonucleoprotein C)
- RIGI (RNA sensor RIG-I)
- SPTAN1 (spectrin alpha, non-erythrocytic 1)
- ZSWIM6 (zinc finger SWIM-type containing 6)
- RBPJ (recombination signal binding protein for immunoglobulin kappa J region)
- BBX (BBX high mobility group box domain containing)
- PITPNC1 (phosphatidylinositol transfer protein cytoplasmic 1)
- CYLD (CYLD lysine 63 deubiquitinase)
- VEGFA (vascular endothelial growth factor A)
- LPP (LIM domain containing preferred translocation partner in lipoma)
- UBR5 (ubiquitin protein ligase E3 component n-recognin 5)
- EXT1 (exostosin glycosyltransferase 1)
- SUPT6H (SPT6 homolog, histone chaperone and transcription elongation factor)
- TIPARP (TCDD inducible poly(ADP-ribose) polymerase)
- ABCC3 (ATP binding cassette subfamily C member 3)
- STAT3 (signal transducer and activator of transcription 3)
- DDX1 (DEAD-box helicase 1)
- HNRNPU (heterogeneous nuclear ribonucleoprotein U)
- GPC5 (glypican 5)
- GOLGB1 (golgin B1)
- VCL (vinculin)
- MAP4K4 (mitogen-activated protein kinase kinase kinase kinase 4)
- KMT2C (lysine methyltransferase 2C)
- ITSN2 (intersectin 2)
- ATRX (ATRX chromatin remodeler)
- SUCLA2 (succinate-CoA ligase ADP-forming subunit beta)
- FAT1 (FAT atypical cadherin 1)
- NEDD4L (NEDD4 like E3 ubiquitin protein ligase)
- XPC (XPC complex subunit, DNA damage recognition and repair factor)
- ELL2 (elongation factor for RNA polymerase II 2)
- TAF15 (TATA-box binding protein associated factor 15)
- DENND1A (DENN domain containing 1A)
- SMAD3 (SMAD family member 3)
- SON (SON DNA and RNA binding protein)
- NR4A3 (nuclear receptor subfamily 4 group A member 3)
- PTPRD (protein tyrosine phosphatase receptor type D)
- CHD1 (chromodomain helicase DNA binding protein 1)
- PDZRN3 (PDZ domain containing ring finger 3)
- RYBP (RING1 and YY1 binding protein)
- LCOR (ligand dependent nuclear receptor corepressor)
- TWIST2 (twist family bHLH transcription factor 2)
- EP300 (EP300 lysine acetyltransferase)
- LOC102724023 (glutamine amidotransferase class 1 domain containing 3B)
- BHLHE40 (basic helix-loop-helix family member e40)
- SERPINE1 (serpin family E member 1)
- SEPTIN11 (septin 11)
- UVRAG (UV radiation resistance associated)
- ETV1 (ETS variant transcription factor 1)
- RPS8 (ribosomal protein S8)
- SERTAD2 (SERTA domain containing 2)
- CDPF1 (cysteine rich DPF motif domain containing 1)
- RNF150 (ring finger protein 150)

Decreased expression (100):
- IGF2 (insulin like growth factor 2)
- GULP1 (GULP PTB domain containing engulfment adaptor 1)
- GAPDH (glyceraldehyde-3-phosphate dehydrogenase)
- HSPA5 (heat shock protein family A (Hsp70) member 5)
- LSAMP (limbic system associated membrane protein)
- SCN9A (sodium voltage-gated channel alpha subunit 9)
- SYT1 (synaptotagmin 1)
- NCAM2 (neural cell adhesion molecule 2)
- MAP1B (microtubule associated protein 1B)
- DPH6 (diphthamine biosynthesis 6)
- HSP90B1 (heat shock protein 90 beta family member 1)
- LIMCH1 (LIM and calponin homology domains 1)
- TOP2A (DNA topoisomerase II alpha)
- MEIS2 (Meis homeobox 2)
- CDH10 (cadherin 10)
- SOS1 (SOS Ras/Rac guanine nucleotide exchange factor 1)
- GARS1 (glycyl-tRNA synthetase 1)
- NREP (neuronal regeneration related protein)
- CD36 (CD36 molecule (CD36 blood group))
- FMN1 (formin 1)
- COL3A1 (collagen type III alpha 1 chain)
- PLAT (plasminogen activator, tissue type)
- TCF7L2 (transcription factor 7 like 2)
- CENPF (centromere protein F)
- TENT5A (terminal nucleotidyltransferase 5A)
- TAF1D (TATA-box binding protein associated factor, RNA polymerase I subunit D)
- TMTC2 (transmembrane O-mannosyltransferase targeting cadherins 2)
- PTMA (prothymosin alpha)
- NUFIP2 (nuclear FMR1 interacting protein 2)
- MBD5 (methyl-CpG binding domain protein 5)
- ARID4B (AT-rich interaction domain 4B)
- TPST1 (tyrosylprotein sulfotransferase 1)
- PCDH9 (protocadherin 9)
- MKI67 (marker of proliferation Ki-67)
- NPEPPS (aminopeptidase puromycin sensitive)
- DLC1 (DLC1 Rho GTPase activating protein)
- VIM (vimentin)
- LINGO2 (leucine rich repeat and Ig domain containing 2)
- PDE3A (phosphodiesterase 3A)
- ADGRG6 (adhesion G protein-coupled receptor G6)
- HSP90AB1 (heat shock protein 90 alpha family class B member 1)
- CPED1 (cadherin like and PC-esterase domain containing 1)
- UNC5C (unc-5 netrin receptor C)
- CADM2 (cell adhesion molecule 2)
- FNDC3B (fibronectin type III domain containing 3B)
- MBNL2 (muscleblind like splicing regulator 2)
- ATRNL1 (attractin like 1)
- CDC27 (cell division cycle 27)
- PLCB1 (phospholipase C beta 1)
- GOLGA4 (golgin A4)
- COPA (coat protein complex I subunit alpha)
- TOP1 (DNA topoisomerase I)
- TXNIP (thioredoxin interacting protein)
- LGR5 (leucine rich repeat containing G protein-coupled receptor 5)
- CSDE1 (cold shock domain containing E1)
- ARL6IP1 (ARL6 interacting reticulophagy regulator 1)
- APP (amyloid beta precursor protein)
- FNBP1 (formin binding protein 1)
- AKAP12 (A-kinase anchoring protein 12)
- CEMIP (cell migration inducing hyaluronidase 1)
- LRBA (LPS responsive beige-like anchor protein)
- YME1L1 (YME1 like 1 ATPase)
- SBF2 (SET binding factor 2)
- KPNB1 (karyopherin subunit beta 1)
- ADGRB3 (adhesion G protein-coupled receptor B3)
- PIBF1 (progesterone immunomodulatory binding factor 1)
- CEP170 (centrosomal protein 170)
- KCNIP4 (potassium voltage-gated channel interacting protein 4)
- KLHL13 (kelch like family member 13)
- MYO6 (myosin VI)
- ANGPT1 (angiopoietin 1)
- MGAT5 (alpha-1,6-mannosylglycoprotein 6-beta-N-acetylglucosaminyltransferase)
- PRR11 (proline rich 11)
- TTC3 (tetratricopeptide repeat domain 3)
- PTRH2 (peptidyl-tRNA hydrolase 2)
- P4HB (prolyl 4-hydroxylase subunit beta)
- RPS6KA3 (ribosomal protein S6 kinase A3)
- ZFAND3 (zinc finger AN1-type containing 3)
- SCD (stearoyl-CoA desaturase)
- CCND1 (cyclin D1)
- IARS1 (isoleucyl-tRNA synthetase 1)
- RBM39 (RNA binding motif protein 39)
- RTN4 (reticulon 4)
- RHOBTB3 (Rho related BTB domain containing 3)
- ANTXR2 (ANTXR cell adhesion molecule 2)
- COPB2 (coat protein complex I subunit beta 2)
- SCG2 (secretogranin II)
- USP3 (ubiquitin specific peptidase 3)
- B2M (beta-2-microglobulin)
- CLTC (clathrin heavy chain)
- EIF1 (eukaryotic translation initiation factor 1)
- NOP58 (NOP58 ribonucleoprotein)
- MARCHF6 (membrane associated ring-CH-type finger 6)
- COL18A1 (collagen type XVIII alpha 1 chain)
- TNRC6B (trinucleotide repeat containing adaptor 6B)
- HDLBP (high density lipoprotein binding protein)
- PRRC2B (proline rich coiled-coil 2B)
- MORF4L2 (mortality factor 4 like 2)
- CALU (calumenin)
- NAMPT (nicotinamide phosphoribosyltransferase)

Gene list: Homoharringtonine_CHP-212
Homoharringtonine perturbation in CHP-212 cell line (Tahoe Therapeutics)
